Set: Zoledronic Nfat Il-2 Diminishes GSE96075 1
Species: Homo sapiens
Database: Enrichr library RNAseq Automatic GEO Signatures Human
Study: GSE96075
Set type: genes differentially expressed between conditions of a GEO RNA-seq study

Up-regulated or higher (250):
TRAJ14 FAM106A LRP2 ADAM20P1 GPR107 RP11-226E21.4 GOLGA8VP NDRG4 MTCYBP3 NEDD4 RGS13 KRT18P15 IQANK1 CTNND1 SDS ITGA11 PLEKHH3 ZNF738 RP11-274B21.1 MEIS3 GOLGA6L4 RP11-466F5.6 RP11-43D4.2 AC094019.4 KCNMB1
DISP2 ESYT3 CC2D2A SLC36A2 AC069063.2 RP11-403I13.10 TMEM45A NEGR1 FAM167A GREB1 MTHFD2P1 LRAT TLCD3B HSPA8P5 RP11-358L22.2 ASS1P2 RP11-353N4.5 HSP90AB4P XRN1 AC017035.2 RP5-867C24.1 SPA17 PLEKHH1 CX3CR1 KCNV1
HSD17B2 ADAM1B HIGD1AP16 SPDYE1 MSI2 C4BPA EIF3CL SYCP1 CLEC7A PCDHB14 SUSD5 RP11-631M6.2 RP11-1264N5.1 ATP10B SLC2A9 AC073410.1 TBC1D19 RP11-73E6.2 RP5-859M6.1 SEC14L2 RP11-380G5.3 CHST6 TAF9BP1 CALB1 SLC22A25
XKR4 MRLN RPSAP26 AC159540.14 TSPAN10 SUCLG2P4 C4BPB POU5F2 INSYN2B RLIMP1 SCD5 ELF5 CFAP54 RP1-130H16.18 SPTLC3 FAM185A TMC2 RP4-728D4.3 FAM185BP MYOZ3 ZNF665 RP11-1016B18.1 CKMT2 RP11-597D13.7 PLA2G4D
SEPTIN4 RASSF8 PRR27 SHISAL2A RP11-532F6.2 RP11-102M11.1 RP11-337A23.5 BORCS8 KANSL1L ABCC3 AC009963.3 RP11-574K11.31 MOV10 RP11-390M11.1 LYRM9 TRAJ4 ACKR2 P3H2 BEND2 MYLK3 KLF17 FAR2P1 NPIPB4 CDON ANGPT2
RP3-370M22.8 DHX57 ZNF334 DEPDC4 RP11-9J18.1 FAM180B GOLGA8R SLC29A4 DIPK2B PRICKLE1 DNAJC22 SULT1A1 CBX3P3 MUC20 ASB3 AC005086.3 CATSPER2P1 OR7A5 CORIN CPN2 OGN ATP5MC2P3 RPS2P44 RAB42 CHCHD4P5
THAP12P7 TNNT3 PIP5KL1 ORC6 FMO5 NMUR1 RPL9P32 RPL7L1P10 TSKU PDGFA GPR34 RP11-1280N14.3 RP11-124L9.1 C20orf144 GRIK1 MSRB3 TAS2R30 KLF17P1 PHYHD1 KRT18P57 CYP3A5 ARPIN FAM153CP ZKSCAN8P1 PKD1L1
PTPRS WASF1 ZNF597 TMOD4 SYT14 FGF5 COMMD3-BMI1 SULT1C5P ADAM3A TLL2 FADS6 TAS2R18P TRAF4 TRAJ11 SLC6A4 LRRC74B RP11-1094M14.7 AC013474.4 APCDD1L AC012513.4 ACTG1P9 MTND4P30 RAB5CP1 RP11-47I22.4 AGXT
ZNF471 GSG1 CYP4A22 MPP4 KIR3DX1 THSD1 RP11-393I2.2 RP11-646I6.3 AL136097.1 DGKG TLR9 AC010886.2 PLEKHG6 TRAJ33 TRAJ13 AL596220.1 NWD1 MFSD1P1 SIX4 SLC37A1 KCNK3 TRAJ41 AKAP19 DHRS2 ARGFXP2
ASLP1 PIWIL2 RNF113B AC004076.7 CH17-264B6.4 PIEZO2 RP11-268I9.1 IFI44L XKR6 RP11-12A20.7 DCBLD2 AFMID RP11-539G18.1 MMRN1 HTR7 TRAJ16 RP11-561B11.2 CYP2J2 ADAMTSL3 SLC47A2 RNF222 B3GALNT1P1 NTRK3 MYL5 CCDC198

Down-regulated or lower (250):
AARS2, ABCF3, AC008074.1, AL109923.1, AMER1, AOC3, AP003419.11, AP5B1, APAF1, APLF, APTX, ARHGAP31, ARMC6, ARMC8, ARNT, ASTE1, ATG4A, ATL1, ATP23, BNIP3P25, BUD23, C11orf68, C12orf43, C1orf216, C2orf69,
CCDC47, CCP110, CD200, CDC23, CDS1, CEBPZOS, CMAS, CNIH4, CNOT10, COQ8B, CORO2A, CRACDL, CRCP, CRTAP, CTAGE7P, CTU2, CUL7, CYB5R3, CYBB, DCAF12, DCAF16, DENR, DESI2, DGAT1, DHRS13,
DISP1, DNAAF8, DNAJB12, DOCK4, DOHH, DOK4, EEF1A1P5, EID1, EID2B, EIF4E2, ENO1P4, ENOPH1, ENOX2, EVC, EVC2, EXT2, F11R, FAAP100, FAM168B, FBLN7, FBXO38, FIS1, FLVCR2, FNBP1L, FPGT,
FXR2, GATB, GATC, GCSAM, GLB1L2, GNL1, GORASP1, GPATCH3, GTPBP8, HACD2, HCCS, HDAC1, HDAC3, HSPB9, IFT54, ILK, INTS5, IQCC, ITPRIP, KIAA1191, KRT10-AS1, LETM1, LGALS4, LPCAT3, LRRC14,
LRRC47, LSM12P1, LYPLA2, LZIC, LZTS2, MAP6D1, MBTPS1, MED18, METTL9, MFAP3L, MGAT2, MKRN2, MON1A, MORC2, MRPS30, MT-CO1, MT-ND5, MT-ND6, MTND1P23, MTRNR2L12, MYLK4, NCEH1, NCKIPSD, NFKBIE, NLRX1,
NME6, NXPE3, ODR4, OSGEPL1, P4HA1, PABIR3, PAFAH2, PARG, PARL, PCSK4, PDCD1LG2, PDCD7, PDK2, PDXP, PELO, PEX3, PHF13, PI4K2A, PIGBOS1, PIGH, PLPP6, PLS3, PNPLA8, PORCN, PPP2R5D,
PRMT5, PRR15L, PRRT3, PSMC1P1, PSMC2, PYGO2, PZP2P, RAB11FIP4, RAB22A, RAB3GAP2, RAMAC, RBM15B, RBM27, RECK, REST, RIC8A, RIMBP3C, RIOK2, RP11-113K21.3, RP11-123K3.4, RP11-15H20.8, RP11-244H3.4, RP11-478C1.8, RP11-75A9.3, RP11-949J7.8,
RPL3P2, RPN1, RTL5, SEC22C, SEL1L3, SERINC3, SH3GLB1, SHLD2P1, SLC15A4, SLC22A17, SLC25A20, SLC25A32, SLC35B2, SLC61A1, SLC67A2, SLC9A6, SMIM10L1, SMIM3, SPATA24, SPRTN, SPRY1, SRP68, STAC, SUV39H1, SYS1,
TBC1D3I, TCAIM, TCOF1, TDRD9, THAP9, TICAM2, TMEM156, TOP3A, TRIM32, TRMT2B, TTI2, TTLL12, TTYH3, TUBGCP2, TUBGCP3, TXNDC15, UBASH3A, UFSP1, UNC45A, URGCP, USP38, VAMP7, WDR12, WDR70, WDR88,
WSB2, ZBTB49, ZBTB5, ZBTB6, ZC3H12C, ZC3H15, ZDHHC23, ZNF18, ZNF235, ZNF302, ZNF322, ZNF485, ZNF527, ZNF546, ZNF576, ZNF582, ZNF584, ZNF654, ZNF689, ZNF749, ZNF765, ZNF816, ZNF883, ZSWIM6, ZXDC
